Organism: Homo sapiens
Source: Harmonizome dataset Tahoe Therapeutics Tahoe 100M Perturbation Atlas
Set type: drug perturbation
Association: gene-drug perturbation associations by differential expression of gene following drug perturbation
Measurement: gene expression by RNA-seq

Increased expression (100):
- PRKG1 (protein kinase cGMP-dependent 1)
- VIM (vimentin)
- CADM2 (cell adhesion molecule 2)
- IMMP2L (inner mitochondrial membrane peptidase subunit 2)
- HMGA2 (high mobility group AT-hook 2)
- PDE4D (phosphodiesterase 4D)
- TSHZ2 (teashirt zinc finger homeobox 2)
- HSP90AB1 (heat shock protein 90 alpha family class B member 1)
- B3GALT1 (beta-1,3-galactosyltransferase 1)
- JMJD1C (jumonji domain containing 1C)
- FGFR1 (fibroblast growth factor receptor 1)
- GBE1 (1,4-alpha-glucan branching enzyme 1)
- TEAD1 (TEA domain transcription factor 1)
- PEG10 (paternally expressed 10)
- MGP (matrix Gla protein)
- SCD (stearoyl-CoA desaturase)
- TRIO (trio Rho guanine nucleotide exchange factor)
- CTBP2 (C-terminal binding protein 2)
- AFF4 (ALF transcription elongation factor 4)
- GMDS (GDP-mannose 4,6-dehydratase)
- FNDC3B (fibronectin type III domain containing 3B)
- NBEA (neurobeachin)
- KAZN (kazrin, periplakin interacting protein)
- NFIB (nuclear factor I B)
- HSP90AA1 (heat shock protein 90 alpha family class A member 1)
- SOX4 (SRY-box transcription factor 4)
- MYOF (myoferlin)
- LPP (LIM domain containing preferred translocation partner in lipoma)
- ACTG1 (actin gamma 1)
- EIF3A (eukaryotic translation initiation factor 3 subunit A)
- AGAP1 (ArfGAP with GTPase domain, ankyrin repeat and PH domain 1)
- ATP11A (ATPase phospholipid transporting 11A)
- UTRN (utrophin)
- THSD4 (thrombospondin type 1 domain containing 4)
- SENP6 (SUMO specific peptidase 6)
- ATRX (ATRX chromatin remodeler)
- IGF2R (insulin like growth factor 2 receptor)
- CUX1 (cut like homeobox 1)
- KDM4C (lysine demethylase 4C)
- COL1A2 (collagen type I alpha 2 chain)
- ZMIZ1 (zinc finger MIZ-type containing 1)
- KMT2C (lysine methyltransferase 2C)
- PDE10A (phosphodiesterase 10A)
- SLC38A2 (solute carrier family 38 member 2)
- USP9X (ubiquitin specific peptidase 9 X-linked)
- COL5A2 (collagen type V alpha 2 chain)
- MSRB3 (methionine sulfoxide reductase B3)
- ARB2A (ARB2 cotranscriptional regulator A)
- KMT2E (lysine methyltransferase 2E (inactive))
- EXOC4 (exocyst complex component 4)
- ARIH1 (ariadne RBR E3 ubiquitin protein ligase 1)
- TULP4 (TUB like protein 4)
- DLG1 (discs large MAGUK scaffold protein 1)
- ZBTB20 (zinc finger and BTB domain containing 20)
- PHF3 (PHD finger protein 3)
- CANX (calnexin)
- TPK1 (thiamin pyrophosphokinase 1)
- EGFR (epidermal growth factor receptor)
- FRMD6 (FERM domain containing 6)
- MICU1 (mitochondrial calcium uptake 1)
- TET1 (tet methylcytosine dioxygenase 1)
- PDK4 (pyruvate dehydrogenase kinase 4)
- FLNB (filamin B)
- PCM1 (pericentriolar material 1)
- MAP1B (microtubule associated protein 1B)
- SOX6 (SRY-box transcription factor 6)
- MTUS1 (microtubule associated scaffold protein 1)
- ARID1B (AT-rich interaction domain 1B)
- SIK3 (SIK family kinase 3)
- ZFAND3 (zinc finger AN1-type containing 3)
- ANO6 (anoctamin 6)
- ANKRD12 (ankyrin repeat domain 12)
- ASAP1 (ArfGAP with SH3 domain, ankyrin repeat and PH domain 1)
- NFAT5 (nuclear factor of activated T cells 5)
- HNRNPA1 (heterogeneous nuclear ribonucleoprotein A1)
- TTC28 (tetratricopeptide repeat domain 28)
- RAD51B (RAD51 paralog B)
- CDK6 (cyclin dependent kinase 6)
- RAI1 (retinoic acid induced 1)
- ZFHX3 (zinc finger homeobox 3)
- PARD3 (par-3 family cell polarity regulator)
- ITGB1 (integrin subunit beta 1)
- LINGO2 (leucine rich repeat and Ig domain containing 2)
- TPM4 (tropomyosin 4)
- PDE4B (phosphodiesterase 4B)
- FBXO11 (F-box protein 11)
- KANK1 (KN motif and ankyrin repeat domains 1)
- ATXN2 (ataxin 2)
- CSNK1A1 (casein kinase 1 alpha 1)
- HDAC8 (histone deacetylase 8)
- VEGFA (vascular endothelial growth factor A)
- RAB7A (RAB7A, member RAS oncogene family)
- ADIPOR2 (adiponectin receptor 2)
- PLS3 (plastin 3)
- RSU1 (Ras suppressor protein 1)
- DENND5A (DENN domain containing 5A)
- GOLGA4 (golgin A4)
- TSC22D1 (TSC22 domain family member 1)
- TTC3 (tetratricopeptide repeat domain 3)
- LRRFIP1 (LRR binding FLII interacting protein 1)

Decreased expression (100):
GAPDH MT2A RPS2 MEST TOP2A ERO1A MKI67 CENPF HMGB2 NUCKS1 RAD21 H1-4 ARL6IP1 NAMPT CKAP2 ZFP36L1 ITGAV PRKDC TPX2 PABPC1 USP3 CAMTA1 MIS18BP1 CAPRIN1 ANLN
PELI1 SCLT1 ECT2 GAS2L3 ATP5F1B WTAP CALR RPS18 CCNL1 SQSTM1 P4HB KIF2C SMCHD1 KIF23 FXR1 MED13L CCNG1 G2E3 PPP2CA PTMA LUC7L3 ELL2 RBM39 CXCL8 NCKAP1
KIF18B CENPE MORF4L2 ADM RPS29 SUCO UBR5 USP13 KIF20A EPS15 MALSU1 PFN1 CCNA2 NFKB2 TUBA1B GNA13 KPNA2 GORASP2 CLTC ASPH MED14 ITGA6 RTN4 KIAA1958 ARHGAP11A
BUB1B ZRANB2 NFKBIZ PPP1CB RPS3 NCAPD2 GPRC5A NFATC3 DYNC1LI1 ASPM IRF2BP2 ZC3H6 TXNRD1 USP1 TAPBP IGF2 CAPZA2 HIVEP3 TTK TMPO MTF2 TDG SP3 TLK1 HOXA9

Gene set: Gallic acid (hydrate)_AN3 CA
Gallic acid (hydrate) perturbation in AN3 CA cell line (Tahoe Therapeutics)
